# RPS6KA6

Organism: Homo sapiens
Source: Enrichr library LINCS L1000 CRISPR KO Consensus Sigs
Set type: genes differentially expressed after knockdown, knockout, mutation or overexpression of the named gene
Resource: https://maayanlab.cloud/sigcom-lincs/#/Download

Up-regulated or higher (244):
A2M, ABAT, ABCG2, ABLIM1, ACP2, ACTC1, ADA2, AFTPH, AKAP12, AKR1C2, AKT3, ALCAM, ALDH8A1, AMPH, ANXA1, AOX1, APLP2, ARG2, ATP2B4, ATP5F1B, AZGP1, BAZ2B, BDNF, BEX1, BRD9,
CASC3, CASP10, CCL20, CD38, CD7, CDC42EP3, CDH18, CDH2, CEACAM7, CEBPA, CES1, CHAC1, CHGB, CHIT1, CITED2, CLASRP, CLDN10, CNTN1, COG7, COL1A2, COL6A3, CORO1C, COX15, CRABP1, CREB3L2,
CRYAB, CSGALNACT1, CTSB, CXCL12, CYP24A1, CYP27B1, DCBLD2, DCT, DDX17, DDX21, DHDDS, DHRS2, DHTKD1, DHX32, DKK1, DLK1, DLST, DNAJC12, DNMBP, DUOX2, DUSP5, EDN3, EDNRB, EEF1AKMT3, EGR1,
EHBP1, EIF3A, EIF5, EIF5A, EIF5B, FABP7, FAM117A, FAM171A1, FGA, FGB, FHL1, FUS, FXYD5, GABARAPL1, GAL, GAP43, GAPDH, GATAD2A, GLOD4, GNAS, GPM6B, GPN1, GREB1, GRWD1, GSTT1,
HACD1, HDAC9, HGSNAT, HLA-A, HNRNPU, HSP90AB1, ID4, IFITM1, IGFBP5, IKBKE, IL13RA2, IL33R, IQGAP1, IRF1, IRS2, ITGA3, ITGA8, JARID2, KCNJ16, KCTD14, KIF5C, KL, KLF4, KLK2, KLK3,
KPNA4, KRT7, KYNU, LGALS3, LGALS3BP, LRP4, LUM, MAMLD1, MAP4K4, MMP7, MPO, MPPED2, MSMB, MT1E, MT1F, MT1G, MTIF2, MYH3, MYOF, NAV2, NCAM1, NCOA4, NCSTN, NEUROD1, NOTCH2,
NPIPB3, NPR3, NR3C1, NRCAM, OGA, OLFML2A, P3H2, PACSIN2, PACSIN3, PADI2, PARD3, PARM1, PCDH9, PCM1, PCP4, PDE4D, PDZK1IP1, PEG10, PFKP, PGAM1, PLCB4, PLIN2, PLK2, POLG2, PON3,
POSTN, PPARGC1A, PPP2CB, PRTN3, PRUNE2, PSME4, PTN, PTX3, QPCT, RAD23B, RALB, RELB, RELN, RETREG3, RGS17, RND3, RNF125, RNF167, RRAS2, RRBP1, S100A11, S100A7, SC5D, SCN3A, SELL,
SERPINB2, SERTAD2, SIRT3, SLC47A1, SLC7A1, SLC7A5, SOX10, SOX11, SPINK2, STAM, STAT1, STC1, SVIL, TACSTD2, TARP, TENM1, TENT5A, TFF1, TFPI2, TGOLN2, TKTL1, TMED9, TMEM158, TMEM43, TOX,
TPD52L1, TRAT1, TRIM36, TRMT2B, TSPAN31, TTC17, TTC19, TUG1, TYRP1, UBE2L6, UBR4, UCHL1, UGP2, VAT1, VNN1, YME1L1, ZDHHC6, ZIC1, ZNF638

Down-regulated or lower (250):
SRGN, FGFR3, RCN2, RIN2, IKZF1, TMPRSS3, LGALS4, SLC31A2, TMT1A, FCGR2B, SLCO4A1, PLAAT3, SFRP4, GSTM3, TOM1L1, NINJ2, MFAP5, PPARG, SMYD3, TCIM, SLA, SCARB1, AMIGO2, ALDH3A1, ZBED1,
GREM1, CIAO3, CSF2RB, ARPP19, ZNF423, GNG10, RAB40B, SLC25A6, PPP3CA, CENPM, COMP, RNASE1, DEGS1, PAF1, ENPP2, CLIC2, GAS2L1, CLU, ADAM9, AEBP1, MMP1, PCSK6, GAS6, PTPN13, SCML1,
SPINK1, COX17, JMJD6, NDUFA6, MGMT, ALDH1L1, FBN1, FSCN1, MMP9, SLC24A3, FPR1, PAX5, TOB1, LYZ, PDGFRL, TMEM106C, CXCL14, RASSF2, CD14, CCL13, FCGR2A, FABP4, SPP1, NNMT, EVA1B,
LIMCH1, IL1RN, CYP4B1, HOPX, SERPINB5, DOCK4, ADH1B, MMP19, SYBU, POLE2, BAD, OLFML2B, ELK3, CBX3, CD86, CST3, SDC2, ADIRF, F3, ALOX5, LPL, MS4A4A, TPPP3, NRGN, VDR,
CD163, RAD51AP1, IGFBP2, FASN, SAMSN1, COX7A1, CD209, S100A9, BLNK, SNRNP25, AMDHD2, CDH11, RAMP1, LOX, CKS2, ANOS1, INSIG1, SDC1, EFEMP1, LPAR1, SLCO2B1, RECQL, PDZD2, PFKM, PRDX2,
TYROBP, TBC1D9, FABP5, CA12, RRM2, MMD, RGCC, MMP11, LAMP5, HSD17B8, TFRC, DRAM1, NT5E, LY6E, CDK14, CA2, CHN1, LOXL1, NAT1, NETO2, DCPH1, MNDA, DCK, RNH1, THBS1,
PRKAR2B, SERPINF1, PLXNA1, C1QTNF3, FCGR3B, RGS19, EXOSC4, FZD2, FCGRT, HBB, ACKR3, CTSH, CNOT4, TCF4, SLC39A8, COL10A1, FCGR2C, LYRM1, VSIG4, FST, CNIH4, MS4A6A, EEF1A2, ASPN, FBLN1,
AKR7A2, HEPH, NPL, AK1, APIP, RBM3, NDUFA5, CLIC5, C3AR1, FILIP1L, FOLR2, EMILIN1, SYNGR3, MYRF, NVL, RUVBL1, TCL1A, EHF, CYTIP, TCN1, TSPAN13, PHTF2, SEC23A, SH3BGRL, DNMT3A,
DSE, PIR, COLEC12, MRPL13, PCOLCE, GPX2, FAP, CFH, F13A1, PDCD10, CHST15, CD320, CDC45, FTH1, KLF13, SLC6A8, GUK1, C2CD5, STAB1, PLEKHF2, THY1, ECM2, CSTA, GAS1, TPM4,
BANK1, ITGB3BP, CCL19, EVI2A, PLTP, ABCC5, TMEM204, NDUFB7, TNFAIP6, PMP22, COMMD8, PLK1, SLC20A1, CPT1A, RGL1, DPYSL2, GCHFR, CFD, PTK2, RPA3, MDK, AGTR1, MIF, CALD1, MECOM
